CPC005 VCAP 24H-cercosporin-10.0
Homo sapiens, Enrichr library LINCS L1000 Chem Pert

Set type: genes differentially expressed after treatment with a drug or compound
Resource: https://clue.io/

Up-regulated or higher (55):
- PRCP (prolylcarboxypeptidase)
- BATF (basic leucine zipper ATF-like transcription factor)
- ARHGAP28 (Rho GTPase activating protein 28)
- CACNG4 (calcium voltage-gated channel auxiliary subunit gamma 4)
- ATP2B2 (ATPase plasma membrane Ca2+ transporting 2)
- RBM15B (RNA binding motif protein 15B)
- LGI1 (leucine rich glioma inactivated 1)
- CCDC91 (coiled-coil domain containing 91)
- CRB1 (crumbs cell polarity complex component 1)
- SYK (spleen associated tyrosine kinase)
- TMEM156 (transmembrane protein 156)
- EP400 (E1A binding protein p400)
- ARID5B (AT-rich interaction domain 5B)
- DDX28 (DEAD-box helicase 28)
- APOE (apolipoprotein E)
- HNF4G (hepatocyte nuclear factor 4 gamma)
- MAP7D1 (MAP7 domain containing 1)
- CA12 (carbonic anhydrase 12)
- DNAJC9 (DnaJ heat shock protein family (Hsp40) member C9)
- LOXL1 (lysyl oxidase like 1)
- KAZALD1 (Kazal type serine peptidase inhibitor domain 1)
- ASIC2 (acid sensing ion channel subunit 2)
- KNOP1 (lysine rich nucleolar protein 1)
- AMZ2 (archaelysin family metallopeptidase 2)
- ABL1 (ABL proto-oncogene 1, non-receptor tyrosine kinase)
- RNASEH2A (ribonuclease H2 subunit A)
- JPT2 (Jupiter microtubule associated homolog 2)
- CACNA1D (calcium voltage-gated channel subunit alpha1 D)
- CFAP45 (cilia and flagella associated protein 45)
- PLXDC1 (plexin domain containing 1)
- OGFRL1 (opioid growth factor receptor like 1)
- CEP97 (centrosomal protein 97)
- GYPA (glycophorin A (MNS blood group))
- MVB12B (multivesicular body subunit 12B)
- ATP5F1D (ATP synthase F1 subunit delta)
- BTN2A2 (butyrophilin subfamily 2 member A2)
- NAXD (NAD(P)HX dehydratase)
- C11orf71 (chromosome 11 open reading frame 71)
- CACNG5 (calcium voltage-gated channel auxiliary subunit gamma 5)
- GULP1 (GULP PTB domain containing engulfment adaptor 1)
- ESR1 (estrogen receptor 1)
- PROM1 (prominin 1)
- CDK2 (cyclin dependent kinase 2)
- DHRS7 (dehydrogenase/reductase 7)
- DSG2 (desmoglein 2)
- HOMER2 (homer scaffold protein 2)
- S100A13 (S100 calcium binding protein A13)
- CCDC59 (coiled-coil domain containing 59)
- ALMS1 (ALMS1 centrosome and basal body associated protein)
- UTP14A (UTP14A small subunit processome component)
- HNRNPA3 (heterogeneous nuclear ribonucleoprotein A3)
- GOLGA1 (golgin A1)
- CMPK1 (cytidine/uridine monophosphate kinase 1)
- XBP1 (X-box binding protein 1)
- CHRDL1 (chordin like 1)

Down-regulated or lower (42):
- CROCCP3 (CROCC pseudogene 3)
- CTSD (cathepsin D)
- WNT7A (Wnt family member 7A)
- DCAF16 (DDB1 and CUL4 associated factor 16)
- CD86 (CD86 molecule)
- ARFGEF1 (ARF guanine nucleotide exchange factor 1)
- GPER1 (G protein-coupled estrogen receptor 1)
- AURKA (aurora kinase A)
- CHIC2 (cysteine rich hydrophobic domain 2)
- ELK4 (ETS transcription factor ELK4)
- NCOA3 (nuclear receptor coactivator 3)
- GLI1 (GLI family zinc finger 1)
- NRAS (NRAS proto-oncogene, GTPase)
- TGM1 (transglutaminase 1)
- BMAL1 (basic helix-loop-helix ARNT like 1)
- ZNF783 (zinc finger protein 783)
- CDK6 (cyclin dependent kinase 6)
- C1orf56 (chromosome 1 open reading frame 56)
- NGRN (neugrin, neurite outgrowth associated)
- SMNDC1 (survival motor neuron domain containing 1)
- ENDOU (endonuclease, poly(U) specific)
- OXCT1 (3-oxoacid CoA-transferase 1)
- DNAJB1 (DnaJ heat shock protein family (Hsp40) member B1)
- EIF3G (eukaryotic translation initiation factor 3 subunit G)
- DICER1 (dicer 1, ribonuclease III)
- BAZ2A (bromodomain adjacent to zinc finger domain 2A)
- NPEPL1 (aminopeptidase like 1)
- HARS1 (histidyl-tRNA synthetase 1)
- FOXD3 (forkhead box D3)
- AP3S2 (adaptor related protein complex 3 subunit sigma 2)
- CAPG (capping actin protein, gelsolin like)
- MAPKAPK2 (MAPK activated protein kinase 2)
- FAM135A (family with sequence similarity 135 member A)
- COPB2 (coat protein complex I subunit beta 2)
- ZNHIT2 (zinc finger HIT-type containing 2)
- DRAM1 (DNA damage regulated autophagy modulator 1)
- LHX2 (LIM homeobox 2)
- ATF7IP (activating transcription factor 7 interacting protein)
- GPR3 (G protein-coupled receptor 3)
- LHX1 (LIM homeobox 1)
- PSMD2 (proteasome 26S subunit ubiquitin receptor, non-ATPase 2)
- PCM1 (pericentriolar material 1)
